# Neratinib (maleate)_RKO

Organism: Homo sapiens
Source: Harmonizome dataset Tahoe Therapeutics Tahoe 100M Perturbation Atlas
Set type: drug perturbation
Association: gene-drug perturbation associations by differential expression of gene following drug perturbation
Measurement: gene expression by RNA-seq

Neratinib (maleate) perturbation in RKO cell line (Tahoe Therapeutics)

Increased expression (100):
EEF2, NAV3, EXT1, TXNRD1, ANK2, IMMP2L, SERPINE1, ARHGAP22, MCL1, STC1, UAP1, RPL3, HSPA5, CREB5, IARS1, ABL2, GARS1, JMJD1C, HDAC9, ZEB1, CORO1C, DGKI, RPS18, ACTG1, TIMP1,
FRMD4A, MAPKAP1, PPP1R15A, IGF2BP2, MYH9, HSPA9, RPS12, UPP1, HSP90AB1, JUN, ENTPD7, AKAP12, SLC7A1, EPRS1, SCD, COG5, ZNF438, FLNB, SGMS2, FHIT, CDC42BPA, SAMD4A, ASNS, ENO1, ITGB1,
APP, TPM3, CD68, SLC7A11, RPS3, LRRFIP1, MCTP1, DST, GFPT2, WARS1, TPM4, GLRX, NPM1, ZFAND3, PALM2AKAP2, UBC, EEF1A1, ITPR2, RPS2, EIF1, PHLDA1, CCNY, EEF1G, MTHFD1L, TM4SF19,
PTPRG, CARD16, RABGEF1, AGAP1, PCBP2, PSME4, ABL1, SMYD3, PSAT1, ZBTB43, MYCBP2, HSP90B1, RACK1, CTNNA1, CAPRIN2, MAP4, SLC38A1, YARS1, EXOC6B, PTPN1, PGK1, LIMA1, LRBA, ZBTB38, SND1

Decreased expression (100):
MT2A, IFI16, RPL35A, RBPJ, TPT1, GAPDH, TTR, RPS24, DLC1, PTMA, RPS21, MKI67, MT1X, DIAPH3, SMC4, RAB3IP, ATAD2, KPNB1, DEK, CENPF, RAD21, IQCJ-SCHIP1, STAT1, BZW1, RPL34,
ERBIN, PFN1, NAP1L1, PCNX4, HMGA2, SCLT1, HELLS, HMGB1, SLC38A2, ALCAM, HMGB2, MTAP, S100A9, NUCKS1, RRM2, ARHGEF28, RPS15, HNRNPD, CSE1L, TOP2A, RPL8, B2M, WNT2B, RPL23, GNAS,
ADAMTS6, KRR1, ISG15, IFITM1, RPS11, IFITM2, KDM3A, BNC2, RPLP0, RPL32, PHIP, FAF1, RPLP1, NOP56, MX2, MIS18BP1, RPLP2, TUBA1B, STAU2, FUS, UQCRB, MCM4, KIF20B, TPX2, NASP,
RRBP1, RIGI, CBX3, RPS27A, VDAC1, SERPINB1, FANCI, CDC27, CALM1, PSIP1, SLC44A1, ATP5F1B, SNX14, CCT8, ATF7IP, TUBB, ATAD5, NUSAP1, NSD2, KNL1, ECT2, ENY2, RPL30, IFITM3, IFIT3
